ZXDC DEPLETION HUMAN GSE45417 CREEDSID GENE 3044 UP
Homo sapiens, ChEA3 benchmark signatures

Content: genes that go up after a single transcription factor is knocked out, knocked down or overexpressed (GEO study)

Genes (258):
WDHD1 FEN1 TENT5C PIGU CLEC12A TNFSF13B KCNK5 PLA2G4A KIF20A JADE3 SDHAF3 NOG FANCL OTULINL ACSM3 EXO1 RMI2 CDC6 UHRF1 MCM10 RAD54L NCAPG CACNA2D3 PRSS12 COL9A3
SKA2 BMI1 KIF4A CXCR2 PALD1 CDCA8 RAD51C ZDHHC23 NLRC3 GPR160 POLE2 RNASE3 POU4F1 BARD1 IL18R1 PRIM1 WDR54 CENPH IGFBP2 GFI1 PLAC8 MTFR2 GPR85 STAR SPC24
CDC25A DDIAS RNASEH2A RFC5 MCM4 CDCA7 ANKRD35 CENPK IRAG2 CENPE RAD51 SRI SLPI KIF11 ZNF280C ART3 NDC80 EMB AZU1 MYBL2 COQ3 MND1 LYRM7 PRKACB ERCC6L
TTK SEPHS1 ZSCAN31 DEPDC1B PODXL CTNNAL1 ELOVL3 GAPT CDCA3 MRPL1 DPY19L2P2 ASF1B CCDC136 CTPS1 PIK3CG CYTL1 MS4A3 LHX2 HELLS BLM BIRC5 NUCB2 IRX3 MCM6 GINS3
ANKLE1 CMSS1 CENPS IPO5 CCNE2 MCM7 XXYLT1 CENPM LRRCC1 IMPA2 SLC16A9 MCM2 COMMD3 AFF2 DHFR SLAIN1 CCNA2 FAM216A RTN4IP1 GINS1 SPDL1 ZNF273 DLEU2 LAMP5 KIF15
FKBP5 PRKAR2B CDC7 PXMP2 BRIP1 EFCAB7 CD24 IFT57 HOXA10 SLC26A9 OIP5 CDT1 FOXM1 FBXO5 MARCKS CDCA7L NASP ZNF850 RAD51AP1 SACK1D POLA1 FBXO43 SSX2IP FAM229B RNASE2
FAM161A TMEM163 GMNN CENPU CLECL1 ZNF367 NCAPH BLNK NUDT1 NEIL3 PRTN3 TMPO-AS1 ELANE MNDA DUT MYB PBK NEGR1 PTPN22 ARHGAP11A CCNB1 MROCKI SLC40A1 MTERF2 SPC25
TK1 PARP1 EZH2 MCM3 STAP1 CDC45 PRMT6 TM7SF3 EP300-AS1 DEFB1 PCLAF TET1 BUB1B SELL TENT5A PFAS CHAC2 TSPAN2 FPGT ITGB3BP CENPA HSPA4L PROSER2 NET1 ITPKA
CDCA5 TNFAIP8 CIP2A POLQ CYP46A1 SPAG1 CCDC15 FANCI BRCA1 WDR76 CTSG TIPIN SMC2 MIS18A TPX2 RPP40 KBTBD11 MNS1 RRM2 ZNF670 CDKN3 CDC20 ZNF22 KCNN2 AOC1
TGIF2 KCTD3 SPART-AS1 CHRNA5 ORC1 TRIP13 APOBEC3B BRCA2 RAD54B ZFP62 LIMA1 SAMD13 E2F8 RMI1 ZC3H12D INPP4B TCF19 DTL MCM5 HOXA13 RGS18 ZWINT TGFBR3 MSRB3 GEN1
TYMS BEND6 SRPX F13A1 LSM5 SKA1 ZWILCH SMIM10
